Crizotinib (hydrochloride)_NCI-H661
Homo sapiens, Harmonizome dataset Tahoe Therapeutics Tahoe 100M Perturbation Atlas

Crizotinib (hydrochloride) perturbation in NCI-H661 cell line (Tahoe Therapeutics)

Set type: drug perturbation
Association: gene-drug perturbation associations by differential expression of gene following drug perturbation
Measurement: gene expression by RNA-seq

Increased expression (100):
- HSP90AB1 (heat shock protein 90 alpha family class B member 1)
- PABPC1 (poly(A) binding protein cytoplasmic 1)
- VIM (vimentin)
- HNRNPA2B1 (heterogeneous nuclear ribonucleoprotein A2/B1)
- HNRNPU (heterogeneous nuclear ribonucleoprotein U)
- HSPD1 (heat shock protein family D (Hsp60) member 1)
- PEG10 (paternally expressed 10)
- HNRNPA1 (heterogeneous nuclear ribonucleoprotein A1)
- TMSB4X (thymosin beta 4 X-linked)
- NPM1 (nucleophosmin 1)
- ZFAND3 (zinc finger AN1-type containing 3)
- ZNF292 (zinc finger protein 292)
- TSC22D2 (TSC22 domain family member 2)
- SUPT5H (SPT5 homolog, DSIF elongation factor subunit)
- ZEB2 (zinc finger E-box binding homeobox 2)
- TOP2A (DNA topoisomerase II alpha)
- SEMA3A (semaphorin 3A)
- ARL6IP1 (ARL6 interacting reticulophagy regulator 1)
- TPX2 (TPX2 microtubule nucleation factor)
- CENPF (centromere protein F)
- SEMA3C (semaphorin 3C)
- MYH9 (myosin heavy chain 9)
- HNRNPD (heterogeneous nuclear ribonucleoprotein D)
- HDAC9 (histone deacetylase 9)
- ZNF608 (zinc finger protein 608)
- MKI67 (marker of proliferation Ki-67)
- NUCKS1 (nuclear casein kinase and cyclin dependent kinase substrate 1)
- PRKDC (protein kinase, DNA-activated, catalytic subunit)
- DNAJC5 (DnaJ heat shock protein family (Hsp40) member C5)
- FLNA (filamin A)
- EIF4G1 (eukaryotic translation initiation factor 4 gamma 1)
- MTF2 (metal response element binding transcription factor 2)
- YWHAE (tyrosine 3-monooxygenase/tryptophan 5-monooxygenase activation protein epsilon)
- YWHAZ (tyrosine 3-monooxygenase/tryptophan 5-monooxygenase activation protein zeta)
- RAD21 (RAD21 cohesin complex component)
- BAZ1A (bromodomain adjacent to zinc finger domain 1A)
- COL3A1 (collagen type III alpha 1 chain)
- DST (dystonin)
- HSP90AA1 (heat shock protein 90 alpha family class A member 1)
- ACTN4 (actinin alpha 4)
- METAP2 (methionyl aminopeptidase 2)
- CANX (calnexin)
- PDGFC (platelet derived growth factor C)
- RPS4X (ribosomal protein S4 X-linked)
- G2E3 (G2/M-phase specific E3 ubiquitin protein ligase)
- ADAM9 (ADAM metallopeptidase domain 9)
- IGF1R (insulin like growth factor 1 receptor)
- KIF4A (kinesin family member 4A)
- CDC73 (cell division cycle 73)
- HMGB2 (high mobility group box 2)
- HNRNPH1 (heterogeneous nuclear ribonucleoprotein H1)
- CKAP2 (cytoskeleton associated protein 2)
- RPL7 (ribosomal protein L7)
- ACSL3 (acyl-CoA synthetase long chain family member 3)
- CSDE1 (cold shock domain containing E1)
- FIGN (fidgetin, microtubule severing factor)
- EMP1 (epithelial membrane protein 1)
- MATR3 (matrin 3)
- PPP1R15A (protein phosphatase 1 regulatory subunit 15A)
- DYRK1A (dual specificity tyrosine phosphorylation regulated kinase 1A)
- HNRNPM (heterogeneous nuclear ribonucleoprotein M)
- RAD23B (RAD23 nucleotide excision repair protein B)
- TPM3 (tropomyosin 3)
- ATP5F1B (ATP synthase F1 subunit beta)
- APLP2 (amyloid beta precursor like protein 2)
- FXR1 (FMR1 autosomal homolog 1)
- APP (amyloid beta precursor protein)
- YBX1 (Y-box binding protein 1)
- H1-4 (H1.4 linker histone, cluster member)
- HNRNPH3 (heterogeneous nuclear ribonucleoprotein H3)
- PDIA4 (protein disulfide isomerase family A member 4)
- DEK (DEK proto-oncogene)
- PSMD2 (proteasome 26S subunit ubiquitin receptor, non-ATPase 2)
- ANP32A (acidic nuclear phosphoprotein 32 family member A)
- SPAG5 (sperm associated antigen 5)
- ZNF385D (zinc finger protein 385D)
- RHEB (Ras homolog, mTORC1 binding)
- PUM1 (pumilio RNA binding family member 1)
- SHROOM3 (shroom family member 3)
- EIF4A1 (eukaryotic translation initiation factor 4A1)
- ADGRL2 (adhesion G protein-coupled receptor L2)
- SFPQ (splicing factor proline and glutamine rich)
- CXADR (CXADR cell adhesion molecule)
- HYCC1 (hyccin PI4KA lipid kinase complex subunit 1)
- RDX (radixin)
- RBM25 (RNA binding motif protein 25)
- BTBD3 (BTB domain containing 3)
- SERINC1 (serine incorporator 1)
- TRA2A (transformer 2 alpha homolog)
- SYNCRIP (synaptotagmin binding cytoplasmic RNA interacting protein)
- CKAP5 (cytoskeleton associated protein 5)
- NCKAP1 (NCK associated protein 1)
- ANKRD11 (ankyrin repeat domain 11)
- SP3 (Sp3 transcription factor)
- NAMPT (nicotinamide phosphoribosyltransferase)
- PCBP2 (poly(rC) binding protein 2)
- YES1 (YES proto-oncogene 1, Src family tyrosine kinase)
- SSB (small RNA binding exonuclease protection factor La)
- NAP1L1 (nucleosome assembly protein 1 like 1)
- ANLN (anillin, actin binding protein)

Decreased expression (100):
COL11A1 IMMP2L CDH10 GAPDH WSB1 ERBB4 CDH6 P4HA1 PCDH9 CTNNA3 TMSB10 RAD51B HSP90B1 NEBL RPS6 ZC3HAV1 CTNNA2 MRPS6 PHIP SIPA1L3 RPL35A BMPR1A ENO1 PDIA3 HSPA5
RPS8 CADM2 LRRC4C MDK ERO1A ACTG1 PCLO SNX6 PGK1 EIF4G3 SREBF2 NCAM2 RPS16 MYADM GALNTL6 PGAP1 PITPNC1 DYNC2H1 LOC102724023 COL5A2 RPL28 BIRC6 FNDC3B FNDC3A COL1A2
MMAB FTL PDE4D NALF1 TTC3 RPL9 ZC3H12B ZFP36L1 FN1 TANC2 PARD3B ANKRD12 HERC4 DLG1 RALGAPA1 TMTC2 CD55 RPL37 JMJD1C TPT1 TAS2R14 RIGI TRIO MAML2 NDRG1
BPTF CNRIP1 CUX1 GARRE1 ERC2 VPS13B MARCKS FLNB NF1 S100A10 RPS13 AHNAK KDM4B GBE1 ATXN2 SYT1 RPL7A SLC44A5 GOLGA4 ID1 BNIP3 RNF213 TUT4 LMO7 KDM2A
